# Up-regulated Soluble Proteins In Striatum Of 5 Wk R6/2 Mice PXD004973

Organism: Homo sapiens
Source: Enrichr library HDSigDB Human 2021
Set type: gene signatures collected for Huntington's disease research
Resource: https://www.hdinhd.org/

Genes (26):
BCL9 BUB1B-PAK6 EIF4G2 FASTKD1 FRS2 GATAD1 GTF3C2 ISOC2 KLHL36 L2HGDH MYO1D NDP NRXN1 NVL PAK6 PCF11 PYGL SEPTIN10 SIRT4 STEAP2 TEFM TIMELESS TMUB1 TPD52 ZFAND2A
ZFAND6
